MCF7 FULVESTRANT 10UM 24H
Homo sapiens, Enrichr library Sciplex Drug Perturbation Signatures 2025

Set type: genes differentially expressed after treatment with a drug or compound
Resource: https://jaspar.elixir.no/

Up-regulated or higher (499):
AAK1, ABCC1, ABCC5, ABCG1, ABL2, ABLIM1, ACAA2, ACBD5, ACER2, ADARB1, ADCY5, ADGRV1, ADIPOR2, ADNP, AFDN, AFTPH, AHCYL1, AKAP13, AKAP9, ALCAM, ANAPC16, ANKRD50, ANXA2, ANXA3, APBB2,
APOD, APP, ARB2A, ARFGEF3, ARFIP1, ARHGAP18, ARHGAP8, ARID3A, ARID5B, ARRB1, ASCC1, ATG3, ATIC, ATMIN, ATOSA, ATP1B1, ATP2A3, ATP2B1, ATP2C2, ATP5F1E, ATP6AP1, ATP9A, AUTS2, BACE2, BAMBI,
BCAM, BCAS1, BCAS3, BCAS4, BCL2L1, BIRC6, BLTP3B, BTBD7, CA4, CAB39, CACNA1C, CAMK1D, CBFA2T3, CBFB, CCDC91, CCSER1, CCT3, CD24, CD59, CD63, CDC42BPB, CDC50A, CDK13, CDK6, CDKL1,
CDKL5, CDYL2, CEP104, CERS4, CFLAR, CHD6, CHURC1-FNTB, CKAP4, CLDN4, CLMN, COBLL1, COG4, COPA, CPA6, CPLANE1, CRABP2, CRIP2, CRYBG1, CSNK1D, CTCF, CTNND2, CTSA, CUL3, CYP20A1, DAG1,
DCDC2, DDHD1, DDIT4, DEAF1, DENND11, DENND1A, DHCR24, DHX40, DHX57, DIAPH2, DMTF1, DMWD, DMXL2, DNAJC15, DNM1, DOCK5, DPM1, DPY19L4, DPYD, DRAM1, DST, DTNA, ECH1, EFR3A, EIF1,
EIF4G2, ELF3, ELOVL7, EMCN, ENTPD5, EPB41L1, EPB41L5, EPHA6, ERBB3, ERBB4, ERC2, ERMP1, ESR1, ETNK1, EXOC6B, EXT1, EYA2, FAM107B, FAM174B, FARP1, FBXL17, FBXL19, FBXL20, FBXW2, FBXW4,
FGD4, FGF12, FGF13, FHIT, FKBP2, FOXN3, FOXO1, FRA10AC1, FRAS1, FTH1, FUT8, GABBR2, GALNTL6, GAN, GATA3, GDE1, GMCL1, GNAQ, GOLGB1, GON4L, GOT2, GPR137C, GPRC5A, GREB1L, GRID1,
GTF2F1, GTF2IRD1, GTF3C1, GUK1, H2BC5, H2BC8, HACD2, HAGH, HDGFL3, HDHD3, HECTD4, HELZ, HIBADH, HILPDA, HRNR, HS6ST3, IFITM2, IGF2R, INTS6, IP6K2, IPPK, IRF2BPL, KCND3, KCNJ3, KDM5B,
KIAA0319L, KIAA0513, KIAA0825, KIF23, KITLG, KLF6, KLHDC10, KLHL8, KMT2E, KPNA4, KRIT1, KRT18, KRT8, KRT81, KYNU, LCOR, LDLRAD4, LGALS3, LGALS3BP, LIMA1, LMBRD2, LOC102724023, LRBA, LRCH3, LRP10,
LRP11, LSM14A, LTBP1, MAP1LC3B, MAP3K14, MARK3, MAST4, MECOM, MIA3, MIB1, MIPEP, MISP, MLLT3, MMP12, MNAT1, MTCL2, MTFMT, MTHFR, MTMR3, MUC5AC, MVB12B, MVP, MYCBP2, MYL12A, MYL12B,
MYO1B, MYO1E, MYO6, N4BP2L2, N4BP3, NACC2, NAV1, NBEA, NBPF14, NCAM2, NCOA3, NDUFAF6, NDUFS1, NEBL, NEDD4, NEDD4L, NELL2, NHSL1, NINJ1, NIPAL2, NKTR, NME3, NPAS3, NPNT, NQO1,
NR2C1, NRBP1, NTN4, ODF2, OFD1, OSGIN2, OTUD7B, P3H4, PACS1, PACSIN2, PALM2AKAP2, PARD3B, PAWR, PBX1, PCDH7, PCMTD1, PCSK6, PGRMC2, PHACTR2, PHLDB3, PHYKPL, PIEZO1, PIK3R3, PKP2, PLCB1,
PLEKHA5, PLEKHA7, PLEKHF2, PLEKHM3, PLPP1, PMVK, PNKP, PNPLA8, PPIC, PPM1G, PPP4R1, PRCC, PREX1, PRKAR1A, PRKCD, PRKN, PROC, PRPF39, PRRT3, PTBP1, PTBP2, PTPN12, PTPN21, PTPRF, PTPRJ,
PTPRK, PTTG1IP, PYM1, R3HDM2, RAB11FIP4, RAB6A, RAD21, RANBP10, RAPH1, RASEF, RASSF3, RBM47, RBM4B, RCC1L, RGS6, RHOB, RIC1, RIPK1, RMDN3, RMND5B, RNASE12, RNFT2, RNGTT, RPL19, RPL28,
RPS6KA5, RPS6KB1, RSL24D1, RYBP, SACK1B, SAMD12, SBF2, SCN8A, SDC4, SEC31A, SEMA3E, SEMA5A, SENP6, SEPTIN7, SETD1B, SETD3, SF3B1, SGMS1, SH3RF1, SHANK2, SHISA9, SHROOM3, SIL1, SKIL, SLC12A2,
SLC16A6, SLC17A5, SLC22A23, SLC35E1, SLC35F5, SLC39A8, SLC43A2, SLIT3, SLMAP, SMAD3, SMAD5, SMAD6, SMAP1, SMC6, SMG1, SNX2, SORT1, SOS2, SOX2, SPACA6, SPATA17, SPECC1, SQSTM1, SRP14, SRSF11,
SSH2, ST3GAL1, ST3GAL4, ST8SIA4, STAMBP, STARD10, STARD7, STAU2, STK38, STK39, SULT2B1, SYNCRIP, SYNJ2, SYNJ2BP, SYNRG, SYT7, SYTL2, TACC1, TAOK3, TAPBP, TBC1D9, TCF3, TDRKH, TESK2, TGFB2,
TJP2, TLK2, TMED4, TMEM131, TMEM131L, TMEM135, TMEM150C, TMEM184C, TMEM223, TMEM54, TMEM64, TMTC2, TNFRSF1A, TNKS2, TNRC18, TNS3, TOM1L2, TP53INP1, TPK1, TRAFD1, TRIM24, TRIM33, TRIP12, TRPM7, TSC22D2,
TSGA10, TSPAN15, TTC23, TTC3, TTC39B, TTC6, TTLL10, TUBGCP5, UACA, UBA6, UBE2H, UBE3B, UBN1, UBR3, UBR5, UBTF, UFL1, UHRF2, UPF1, UTRN, UVRAG, VIRMA, VTA1, WAC, WDR33,
WDR36, WDR44, WNT7B, WWOX, WWP1, XRCC6, YPEL3, ZDHHC7, ZFC3H1, ZFHX3, ZFP36L1, ZIC1, ZKSCAN1, ZMIZ1, ZMYND8, ZNF217, ZNF276, ZNF429, ZNF710, ZNF714, ZNF75D, ZNF800, ZNF804B, ZZZ3

Down-regulated or lower (497):
ABHD2, ABI2, ABR, ACBD6, ACIN1, ACTG1, ACTR2, ADAR, ADCY1, ADCY9, AFF1, AFF4, AFG2A, AGO2, AGR2, AHNAK, AK1, AKAP10, AMZ1, ANKRD11, ANKRD27, ANKRD52, ANO10, AP1G1, AP1M2,
AP2M1, APPBP2, AREG, ARF4, ARID2, ARID4B, ARL15, ARL3, ARMC9, ARPC2, ARTN, ASH1L, ASS1, ATP1A4, ATP2A2, ATP5MC1, ATXN1, AZIN1, B4GALT1, BAZ1A, BCL2, BICD1, BMPR2, BPTF, BRD4,
BRI3BP, BRIP1, BSG, BTBD9, BTN3A3, CA12, CACNG4, CADM1, CADPS2, CALCR, CALR, CANX, CAPZB, CASZ1, CCAR1, CCDC170, CCDC47, CCND1, CCNY, CD2AP, CDC42SE2, CDK19, CDV3, CELSR2, CENPP,
CERS6, CFDP1, CHCHD3, CHLSN, CHST11, CLIC4, CLPTM1, CMIP, CMSS1, CNOT10, COA1, COL4A5, COX4I1, COX6C, COX8A, CSDE1, CSE1L, CSNK1A1, CST3, CSTPP1, CTSD, CUEDC1, CUL5, CYP1B1, DDAH1,
DDX24, DDX6, DEPTOR, DGKH, DHCR7, DHDDS, DIAPH1, DIP2A, DLC1, DLG1, DLG5, DNAJC5, DNMBP, DNPEP, DOCK1, DOK7, DSCAM, DSPP, ECPAS, EEF1A2, EEF1B2, EEF2, EEIG2, EIF3A, EIF3B,
EIF4G1, EIF4G3, ELAPOR1, ELF2, ELOF1, ELP2, EMP2, ENOSF1, ENOX2, ENSA, EPHA4, EPRS1, EPS15L1, ESYT1, EVL, EXOC4, FAF1, FAM168A, FANCA, FASN, FBXO11, FBXO33, FDPS, FKBP4, FLNA,
FLNB, FMN1, FNBP4, FNDC3A, FOXK2, FOXO3, FOXP1, FRYL, FUS, FZR1, GAB2, GABPB2, GAPDH, GATAD2A, GDI2, GFRA1, GNA14, GNAS, GNGT1, GNPDA1, GPC6, GPD1L, GPD2, GPHN, GRB2,
GREB1, GRHL2, GSE1, GSK3B, H3-3B, HDLBP, HECW2, HERC4, HIF1A, HIP1, HIVEP3, HMCN1, HMGCS1, HNRNPF, HNRNPUL1, HS3ST3A1, HSP90AA1, HSP90AB1, HSPA8, HSPB1, ICMT, IER3, IGF1R, IGFBP5, IMMP2L,
INPP4B, IQGAP1, IREB2, IRS1, ISG20L2, ITGA2, ITPRID2, JARID2, KANSL1, KAT6B, KCMF1, KCNK6, KDM2A, KIAA1671, KIAA1958, KMT2C, KPNB1, KRT19, KTN1, LARGE1, LLGL2, LMBR1, LOC112694756, LONRF2, LRIF1,
LRP1B, LRRFIP2, MACF1, MALRD1, MAML3, MAP2K4, MAP3K1, MAP3K2, MAP3K20, MAP7, MAPK1IP1L, MAZ, MB21D2, MBD5, MBNL1, MCCC2, MCM7, MED13L, MGA, MGAT5, MIDEAS, MIS18BP1, MKI67, MLLT10, MPP2,
MREG, MRPL13, MRPS34, MRTFB, MSI2, MTDH, MYO16, MYO5C, MYOF, NCOR1, NCOR2, NFAT5, NHERF1, NHP2, NLK, NOL10, NOS1AP, NPEPPS, NRCAM, NRG3, NRIP1, NSD1, NT5C2, NTN1, NUCB2,
NUCKS1, NUP160, NUP214, NXNL2, OLA1, OPA3, OS9, OSBPL10, P4HB, PA2G4, PAFAH1B1, PATJ, PBX3, PDE8A, PFN1, PGPEP1, PHIP, PIGL, PIK3R1, PKIB, PKM, PLEC, PLXDC2, PMEPA1, POLR1A,
POLR2A, PPDPF, PPFIA1, PPIB, PPM1D, PRIM2, PRKAR1B, PRKCA, PRKCE, PRKDC, PRLR, PRRC2B, PRRC2C, PRSS23, PSEN1, PSMD12, PSME4, PTPN1, PTPRA, PTPRE, PUM1, PUM3, PUS7, RAB10, RAB31,
RABEP1, RABGAP1L, RABL6, RACK1, RAD23A, RAD51B, RASSF8, RCOR1, RERG, RFWD3, RHOBTB3, RHOD, RMND1, RNF130, RNF149, RNF150, RNF168, RPL12, RPL13A, RPL15, RPL27, RPL3, RPL30, RPL31, RPL32,
RPL37A, RPL7L1, RPL8, RPLP0, RPLP1, RPLP2, RPN2, RPRD2, RPS14, RPS16, RPS18, RPS19, RPS2, RPS21, RPS23, RPS27, RPS29, RPS3, RPS8, RPS9, RPSA, RREB1, RSL1D1, RUNX1, SAP130,
SAP30BP, SCD5, SDAD1, SDK1, SEMA3C, SEPTIN6, SEPTIN9, SERPINA3, SETD5, SFMBT2, SFXN2, SGCG, SH3BP5, SHTN1, SIAH2, SIKE1, SIPA1L1, SKA2, SLC1A5, SLC24A3, SLC25A25, SLC38A1, SLC39A11, SLC39A6, SLC44A1,
SLC4A10, SLC6A4, SMARCC1, SMC4, SMURF1, SMURF2, SPINT2, SPOP, SPPL2A, SPTBN1, SPTSSB, SRGAP1, SRGAP2, SRPK1, SRRM2, SRSF4, STARD13, STC2, STMN1, STRBP, STX12, SUGP2, SULF2, SYNE2, TAF15,
TAF2, TANC2, TAOK1, TASP1, TBL1X, TBL1XR1, TCF7L2, TENM3, TET2, TEX2, TFF1, THBS1, THSD4, TIAM1, TM9SF3, TMCC1, TMED10, TMED8, TMEM120B, TMEM164, TMOD3, TMPRSS4, TNPO1, TNPO2, TPD52L1,
TPI1, TPM3, TPM4, TPR, TRAP1, TRAPPC10, TRAPPC9, TRIM28, TRIM37, TTC7A, TTF2, TUBA1B, TUBB, TUBD1, TUFM, TUG1, TXNRD1, U2SURP, UBAP2, UBB, UBE2D3, UBE2E2, UBE2G2, UBE2Z, UBE4B,
UBL4A, UNC13B, USP32, USP34, VMP1, VPS72, WASF2, WDR4, WDR43, WIPF1, XBP1, XPO1, XRCC5, YWHAE, YWHAZ, ZFAND3, ZFR, ZNF106, ZNF407, ZNF638, ZNF703, ZNRF1
